# SEC16A

Organism: Homo sapiens
Source: Harmonizome dataset CM4AI KOLF21J CRISPRi Gene Perturbation Atlas
Set type: gene perturbation
Association: gene-gene perturbation associations by differential expression of gene A following perturbation of gene B
Measurement: gene expression by RNA-seq

SEC16 homolog A (S. cerevisiae). This gene encodes a protein that forms part of the Sec16 complex. This protein has a role in protein transport from the endoplasmic reticulum (ER) to the Golgi and mediates COPII vesicle formation at the transitional ER. Alternative splicing results in multiple transcript variants that encode different protein isoforms. [provided by RefSeq, Feb 2013] (NCBI Entrez Gene Database, 9919)

Increased expression (229):
TMPRSS11A, DDN, PCDHGB3, GJB1, LILRB3, SIGLEC7, GDNF, SLC30A2, DIRAS3, MFAP5, SHCBP1L, CNTNAP4, HES4, HRH4, ZACN, SELPLG, NPAP1, SLC46A2, ASPDH, NANOS2, TSGA13, OR4K17, PCDHB8, GPR22, ARHGEF15,
CHD3, JCHAIN, GALR2, OIT3, SLC22A7, GPAT2, BOLA2, NRSN1, TMEM184A, PITX2, ATOH1, MLN, GADL1, ABCG5, DEFB124, ZNF556, MROH2B, KHDC3L, ACVRL1, GNRH2, MISP, NAA11, NEUROD2, TMPRSS11D, TEX53,
GBP6, ZNF726, TAS2R60, AANAT, PNLIPRP1, MYH6, ELOVL3, STMN4, FRG2C, TBC1D3B, HAO2, CCN6, WASL-DT, ANKRD42-DT, FOXL3, C4orf54, H4C12, SERTM2, CFAP107, H2BW1, TAFA3, GPRASP3, LMNTD1, TMPRSS6, RERG,
CACNA1S, UROC1, LIX1, TNFRSF14, NXPE1, PCDHB12, SPATA31F1, SLC22A16, SYCP1, OVOL3, KCNT1, SAG, IMPG1, GATA5, SOAT2, PCDHGC5, ZAR1L, PGA5, SASH3, SPDYC, CREB3L3, GJA5, FAM209B, TREH, MUCL1,
CCL15, ISL2, TEX19, HRCT1, KLK15, ZC3H11D, UTS2R, SLC11A1, SULT2A1, PCDHGB1, ARHGAP20, ZSCAN4, OR56A3, OTC, DPRX, KLHL41, IL21R, HMGCS2, UTS2B, RIPPLY2, OPTC, C4B, CASQ1, ADAM18, GBX2,
DKK1, DRC7, VMO1, LRRC24, C11orf42, ERVV-2, TH, AGAP2, CTSS, IGLL1, CA5A, CTRB1, FLRT3, DCN, CYTH4, HCRT, AQP1, SLFN12L, ASAH2, SLCO1C1, LBX2, NUTM2B, IL10RA, EPO, POTEC,
DUOXA1, FUT5, ANKRD2, CLCA1, FOSB, XCR1, MAGEB17, MROH2A, SUN3, GPRC5D, SSX5, OVOL1, OAS3, SMG8, ADGRE2, MPZL3, AOX1, FRMD1, AUP1, METTL22, SEC31A, ITGB1BP2, SERPINI2, ERFE, ADIRF,
BMAL1, LINC02560, FAM114A1, TMED2, SKAP2, MANBAL, CDCA5, CTBP2, MED8, NUTM1, HTR4, CFTR, LTF, ETFA, RNPEPL1, LMCD1, HILPDA, CACNA2D3, MAP7D3, LIPE, APOBEC3C, ADAMTS20, CNN1, DCX, PTPN14,
GRIK1, ZNF789, PRDM10, ZBTB24, PRCC, TGFBI, CNGB3, OTULINL, CDK17, ATP1B2, TM9SF2, NEK2, EPS15L1, SLC30A6, ZNF883, SCUBE2, GAS1, ASB14, LAIR1, RGPD1, ODAD1, ABTB1, PCNP, MARCKS, ABCG8,
GET4, HPGD, PEBP4, SIX1

Decreased expression (106):
LRFN5 EPN3 ACKR3 TNC APOBEC4 GNG8 BMP8A DYNAP CCDC159 CDKL4 CXCR5 KCNH3 CA9 C2orf80 ARHGDIB SULT1A2 SLC35D3 STOML1 ITIH6 CXCL2 RNASEL SEC16A LURAP1L PRKAB2 LRRC55
POM121L2 TTC29 UCN SERPINA10 INCA1 ALDOB CSDC2 PHF24 OR52P1 VXN ODAPH RASL10A NTF4 MBLAC1 INHA C2CD4A ITGAM PCDHGA8 TREX2 SHISA8 STX11 PRIM2 RRH GGPS1 ZNF83
SDHAF2 SHPRH RNF187 FARP1 ZGRF1 EXOC5 DDX52 SDS SYNPO2L PIRT TMEM170A IFI16 OTOA AP5M1 ACTN4 F11 HAP1 TARBP1 EBAG9 ATP2A2 FTH1 METTL1 TECPR2 EZR TMEM267
SPCS2 RASGRP4 ACOX2 HMGN4 BYSL ADGRL1 MRPS6 AQP11 IFFO1 RPL39L PIERCE2 CNN3 EPSTI1 IER2 LAMC2 RGPD2 KLF12 PDE4B ZNF37A ZNF415 PDPK1 DYNLT5 POLDIP2 NTF3 PSMD12
STK26 ANKZF1 SH2D5 SUPT16H DHX15 PSMD7
